TNFRSF14
Homo sapiens, Harmonizome dataset LINCS L1000 CMAP CRISPR Knockout Consensus Signatures

tumor necrosis factor receptor superfamily, member 14. This gene encodes a member of the TNF (tumor necrosis factor) receptor superfamily. The encoded protein functions in signal transduction pathways that activate inflammatory and inhibitory T-cell immune response. It binds herpes simplex virus (HSV) viral envelope glycoprotein D (gD), mediating its entry into cells. Alternative splicing results in multiple transcript variants. [provided by RefSeq, Jul 2014] (NCBI Entrez Gene Database, 8764)

Link: https://ncbi.nlm.nih.gov/gene/8764
Set type: gene perturbation
Association: gene-gene associations by differential expression of gene A following perturbation of gene B
Measurement: gene expression by L1000 assay

Increased expression (249):
SLC3A1, PRKAR2B, S100A8, OLFM4, TRIB2, NVL, SLC38A1, DCK, FABP1, TMT1A, DEGS1, TIMM22, SAMSN1, AKR7A2, IL7R, HMGB2, PKM, INSIG1, AOC1, PCK1, TYMS, MMP9, NUSAP1, SLC37A4, ASS1,
LYZ, FGL2, EPHB2, VCAM1, TOX3, DENND1B, TSPAN12, CHST2, HSD11B2, RACGAP1, NMU, DBF4, SEC23A, CXCL14, SCD, SDC2, IGFBP5, PRDX2, CDC20, CXCL9, HIRA, KLRB1, CXCL12, MYBL1, DSE,
ACAT2, CA12, LMNB1, REG1A, PHACTR2, REG1B, AKR7A3, DDAH1, CREB1, NDRG1, PCLAF, DGKZ, TMEM158, FXYD2, MAD2L1, FASN, DEK, PTPRC, JCHAIN, SATB2, CHI3L1, DHFR, SLC6A8, ENC1, RPA3,
ZBTB18, TMEM176B, HMGN4, DCXR, ADORA2B, MUC2, TPSAB1, PCP4, ANPEP, LDOC1, FST, RAD21, TLN1, NUCKS1, RXRA, FGFR3, KRT20, NUP210, CCDC85B, CALD1, PTTG1, PAFAH1B3, S100A9, VEGFA, CD2,
PTN, CTSD, PTMS, GSE1, MPC2, GTPBP8, ITGAE, DDX39A, TENT5C, ZNF395, CLCA1, PDE9A, MAMLD1, TMEM176A, GRAMD4, RNF130, ABCA2, HTRA1, LBR, ATF1, CYRIB, CRLF1, APMAP, SSX2IP, CCL19,
SMAD7, GINS1, SPINK4, DNMT1, EML3, PTGER4, MCM6, NR2F1, CBX6, DACH1, EEF1E1, H2AZ1, CYFIP2, KCND3, PGAM1, HPRT1, CDC42, ITGB3BP, SNCA, TRMT5, PRKACB, CENPU, CCNA2, MSMO1, EYA1,
PRRC2A, UBE2S, KLHDC3, MINK1, NELL1, VAV3, ZBTB20, CST7, TMEM106C, GZMK, SELENBP1, SMURF2, LEPR, CACNA1A, ADAM9, CDKN3, RAPSN, NOTCH1, POLG2, SLC2A4RG, CTBP1, CDK1, FAM13A, KHK, PAK1IP1,
CDC42EP3, GTSE1, CBX3, IGFBP1, SKP2, CHKB, PTK2B, TTC38, H2AX, SLBP, AGRN, ZNF580, RAD23B, ARID1A, MDC1, MTA1, ATP13A3, LTBP1, LRRC40, WSB1, ABHD17A, RPS4Y1, ELOVL6, SERPINF1, ADAMDEC1,
ISYNA1, SNAI2, ANP32E, ALDH4A1, STMN1, PTPRD, PSRC1, COPS4, DNAJB14, SCN3A, TUBGCP3, PPP3CB, HBD, MBL2, PTPRO, BPI, RFC4, MRPL13, NSMF, TMX1, PIN1, LSM2, PIPOX, CLC, THAP11,
DNASE1L3, WTAP, BTBD2, RCAN2, PRUNE1, PIMREG, LRP8, NELFB, EFHD2, CAMP, CD320, ACTR2, CENPT, IL17RB, ZNF91, THAP7, PGGHG, CD84, MRPL12, CEACAM8, ATP2A3, LRFN4, FTH1, KLRK1

Decreased expression (250):
IFI27, MX1, MYBPC1, FABP4, GSTP1, IFI6, TM4SF1, ISG15, CD40, IFI44L, TNFSF10, ISG20, ALCAM, CXCL5, COL15A1, OAS3, LAMP3, TACSTD2, OAS2, IFIT3, TCIM, OAS1, MX2, IFIT1, TSPAN8,
RELB, MYO1C, TNNC1, LAMC2, ATF3, TNFAIP3, HSPA1A, XIC, MSX1, EGR2, CYB5R2, CD93, DKK1, IFI44, CYP4B1, KLK11, MTUS1, STEAP1, HERC5, DLK1, HERC6, CES1, MAP4K4, SLPI, IFI16,
VWF, OXTR, ANO1, IRS2, CDKN1A, SCGB2A1, CRIP1, CXCL8, IFIH1, CCN2, MYL2, KLF4, PRDX1, BTG2, SERPINA3, ABLIM1, SAT1, LMO2, DEPP1, MSLN, RAB11FIP1, HSPB8, GREB1, NLRP2, AQP3,
MEIS1, BCAT1, IL20RA, GABRP, KLK10, SLC6A14, DNAJB2, AKR1B10, LY6D, MMP7, DEFB1, SP110, RGCC, PALMD, RFTN1, SCGB1A1, DPYSL3, PHF11, P4HA2, MUC16, LAMB3, RBMS1, KYNU, RALB, ALDH1A1,
SIK1, QPCT, MBD1, KLHL41, BMAL2, AQP1, TENT5A, IRS1, HPGD, LGALS3BP, RSAD2, YBX3, HSPH1, FGG, LAMA2, EGR1, USP7, SCEL, RNASET2, KRT17, MRPS16, IGF2BP3, TRIM16, ZNF185, HOXB7,
SGK1, CSRP3, SP100, MT1X, GOLM1, PPP1R15A, KLF6, ACTA1, TNFRSF10B, TBX3, HLA-B, MSMB, SPTBN1, CTSE, TRIM22, PMEPA1, RIGI, ALDH1A3, MFAP5, CALCOCO2, CLDN10, MYO1B, NIBAN1, GPX7, ADAR,
MYOZ2, MKNK2, TIE1, IKBKE, GPC3, COL5A2, NOD2, SOX17, USP18, NCF2, DNAJB1, IRF7, PSAP, PODXL, SFTPA2, CALCRL, C3, BAG3, VEGFD, IER2, MYOF, GAPDH, CD55, ABCA12, ANXA1,
TAF1D, AQP4, MALL, EIF2S3, ELF1, COPA, TCN1, SAMD9, PLSCR1, FILIP1L, FOSB, TFAP2C, OSR2, IGF2BP2, RPS26, GAS7, DKK2, ANXA2P2, RRAD, OASL, B4GALT4, WNT5A, BHLHE41, B2M, APOL1,
TFG, PMAIP1, NR4A1, TMEM100, TRAF3IP2, EMP1, GPRC5A, TESC, SLC39A14, HOMER1, PRSS21, CAV2, RPN2, SPRR3, ANO10, RIPK2, THBD, EGFL6, F2RL1, DUSP10, BIN1, RASSF2, GALNT7, EGR3, CD36,
COL1A1, UBAP2, IL36G, ELF3, ABHD4, RPP38, STX16, TTN, IFNGR1, TNFAIP6, PPIF, SLAMF1, CXCL6, JAK1, FHL2, CASP7, LIMS1, TNIP1, KRT7, SRPX, STATH, MAGED2, TRIP12, CHEK2, TFF2
